Set: butacaine-2728
Species: Homo sapiens
Database: Harmonizome dataset CMAP Signatures of Differentially Expressed Genes for Small Molecules
Set type: small molecule perturbation
Association: gene-small molecule associations by differential expression of gene following small molecule perturbation
Measurement: gene expression by microarray

Increased expression (97):
MUC8, FZD4, CACNG2, COL11A2, HPGDS, MYH14, TJAP1, CAMP, SFRP5, TGFB3, CDH11, IRF2BP1, RPS6KA6, CDCP1, ALOX15B, RASGRP2, GNRH1, KLF9, SLC5A2, LMF1, SPAG11A, CADM3, SEMA5A, NFIB, HOXC10,
CDC42EP2, RBPMS, TGFB1, TSPAN9, HPGD, HCRTR2, CPNE7, PDE4DIP, CDY1, MORN1, TMPRSS2, DLGAP4, COL6A3, USP2, SLC17A7, SYT5, SEMA6B, ZNF440, FBXO4, PSG11, KCNA6, CRP, HLA-DPA1, RAB11B, HDAC11,
FBXO31, HOXA6, PTGER3, VPS9D1, POM121L9P, WSCD2, ROBO3, AIF1, ANGPT1, CEP170B, LARGE1, FRS2, CEACAM5, IGHD, ZFYVE9, LRRC75B, MYL10, APBA2, IL1RAPL2, NTF3, TP53I11, HLA-DOA, PTGER4, LAMC3, NDST1,
APOBEC1, PLSCR3, SHB, DLC1, LRRN3, CD1E, CNGB3, FAM110D, PTGDS, ST3GAL4, CYP2A7, ACSF2, GPX2, SECTM1, TIMP3, F11R, ADRB3, KLC2, ABAT, TNFSF18, PLPP3, ADGRB1

Decreased expression (99):
A4GNT, ABHD17B, ACVR2B, AGPAT3, AIM2, ANKH, AQP9, ARID5A, ARMCX4, ARRB1, ASH1L, ATP7B, BMERB1, BRAF, C19orf73, CAMKMT, CCDC57, CD3D, CENPT, CFAP45, CHM, CHMP1A, CLCN5, CLIP2, COMMD10,
CYP7B1, DBF4B, ELOA2, EYA3, F3, FANCC, FGL1, FKBP9, FOXD1, FOXD2, FZD6, GDPD3, GK3, GNG3, GNG4, GNG7, GPATCH2L, GPRIN2, GRIP2, GSTT1, H2AC13, H3C2, HCAR3, HDAC7, HOXC8,
HROB, ICAM5, IGFBP2, IPO8, KCNA3, MEP1B, METTL16, MFSD11, MRAS, MVP, MYOZ1, MYOZ3, NDUFAF7, OLAH, PDE6H, PLD3, PLK2, PMP22, PORCN, POU5F1B, PRSS53, RAB33A, RCAN3, RHBDF1, RHOB,
RIBC2, RPL10L, RPL13P5, SIRAL2, SLC12A5, SLC6A20, SLC7A2, STAG3L4, TBL1Y, THBS3, TMEM242, TPM3, TRIP10, TRPS1, TTC4, TUBA3C, UAP1L1, YJU2B, ZBTB33, ZNF219, ZNF492, ZNF668, ZNF695, ZNF778
